# BRD-K50168500_canertinib_SKBR3_24_h_0.04_um

Organism: Homo sapiens
Source: Harmonizome dataset LINCS L1000 CMAP Signatures of Differentially Expressed Genes for Small Molecules
Set type: small molecule perturbation
Association: gene-small molecule associations by differential expression of gene following small molecule perturbation
Measurement: gene expression by L1000 assay

Increased expression (75):
1060P11.3, APOD, BCL6, CALB1, CCNG2, CD55, CDKN1C, COBL, CPD, CRIP1, CRISP3, DEPTOR, DPP4, ELF3, ERBB3, FAXDC2, FBLN1, FRMD4B, G0S2, GAA, GALNT12, GALNT7, GARRE1, GRB7, KDM3A,
KLHDC2, KLHL24, LAMA3, LAMC2, MAF, MAN1C1, MINDY1, MT1M, MUC16, MVP, NBPF10, NBR1, NR4A2, OFD1, PBX1, PCDH7, PCMTD2, PIP, PLAAT3, PLCL1, PSAP, RABGAP1L, RTN2, SCGB1D2, SCGB2A1,
SCNN1A, SCYL3, SECISBP2L, SEMA5A, SERPINB1, SEZ6L2, SFTPA2, SFTPC, SHC1, SLC25A46, SPTLC2, TACSTD2, TFPI2, TGFBR3, TNFSF10, TPP1, TRIM2, TRPM4, TSC22D3, UCP2, UPK1B, VAMP8, VEZF1, WFDC2, XBP1

Decreased expression (93):
ADGRL2, AGPAT5, AHSG, AKR1B10, AMD1, ANP32E, ARG2, ATAD2, AURKA, BEX1, BIRC5, CCL2, CCNA2, CCND1, CDC20, CDK1, CDKN3, CEP55, CHPT1, CKS2, CRLF1, CXCL14, CXCL5, CYP1B1, DCK,
DHCR7, DLGAP5, EXOSC4, FABP7, FAM171A1, FGB, FGG, FRZB, GABRP, GNAI1, GPX3, GTSE1, H4C3, HACD2, HOXA5, ID3, JAG1, KIF20A, KPNA2, KRT6B, LGALS4, LMNB1, LMO4, LYZ, MMP3,
MRTO4, MYBL1, NCAPG, NEK2, NETO2, NOP16, NPTX2, NQO1, NRP1, NUDT11, ODC1, PBK, PDGFC, PLK1, PNN, PNP, RBP1, RGS4, RRM2, S100A7, SATB1, SDC2, SERPINA1, SFRP1, SLC16A1,
SLC1A4, SLC39A14, SLC5A6, SLC7A5, SMC4, SRM, STMN1, SUV39H1, TMEM97, TOP2A, TPSAB1, TUBA4A, TUBB4B, TUBG1, TYMS, UBE2S, YKT6, ZWINT
